NPBWR1 knockdown 96h A375
Homo sapiens, Enrichr library L1000 Kinase and GPCR Perturbations

Set type: genes differentially expressed after knockdown, knockout, mutation or overexpression of the named gene
Resource: https://clue.io/

Up-regulated or higher (300):
SLC35C1, TMEM94, NEUROG3, HAP1, C22orf31, KIF25-AS1, SLC6A5, CCIN, EXTL3, PDCD6, GBF1, DNAJC4, RAPGEF3, LAMC2, GJA3, KLHL22, MAP2K7, FBXW10B, EPCIP, AGO1, ISG20, PDE1C, NME5, IL1B, CD209,
CEACAM4, IGKV1-5, IFT38, PDCD2, TBC1D29P, FGF7, ITIH1, MR1, TYK2, KLHL1, PPT1, ATF6, SMAD5-AS1, BIRC7, DLGAP4, ENTPD5, POGLUT1, ZNF268, SETD3, PDPR, FBL, CCDC25, SLC18A3, SOAT2, FGFR3,
OR2F1, OR10J1, TBL3, HERC1, FHIP2B, GPR3, SDC2, EML1, CEP164, HINFP, DCHS1, PTCD1, GPER1, MUM1, PPP2R2B, SIX6, PDCD11, DNAH17, CES1P1, P2RX2, RIPK4, H3-4, EPM2A, HLX, OSBPL7,
KXD1, TNFRSF10D, CDH3, EPHA1, PIGL, PCDHGA11, SLC8A1, KMT2D, LOXL3, DNAAF1, CACNA1E, NPEPL1, ITFG2, FRMD1, DSCC1, ZNF12, HTR1A, SIX5, CDK5R1, CREBL2, OR2H1, BTG2, NLGN3, GPR137, ENOPH1,
SEMA3D, MEX3C, SPATA7, EFNB1, PHAF1, CD40, PLIN3, RGSL1, GPR63, DAP3, MAPK7, RAB38, MKRN7P, GBX1, HCN2, PLXNA2, MTERF3, TERT, RCVRN, ASMTL-AS1, CGA, AKAP8, HOXA5, ABCF2, CHD1L,
MAP4K5, TCP1, SIRT6, HNF4A, SIRPA, DOCK6, SARDH, ETV5, KCTD13, ITGA2, RPA4, SART1, SOX9, TF, TCTN3, INF2, DNM2, PIPOX, RANBP1, OTOF, RTL8A, OVOL1, GLB1L, ZBTB17, EXOSC4,
CEACAM8, CLUHP3, NOVA2, TEX28, CCDC70, KRT75, OR6A2, SPINK4, NENF, PDGFB, C10orf88, NFATC2IP, BFAR, KAT7, TRIM62, SFRP1, IL9R, SOX1, MARK2, MTF1, OPRL1, CSNK1G1, PCNX2, CTSL, TRAPPC14,
KLHL35, SFN, BRME1, ZNF79, EEF1AKMT2, MRPL41, GPR4, LRRC15, RAI14, CDK16, TACR3, SUPT20H, ZNF212, COLQ, PTPRU, CYP27A1, TRMT1, WIZ, FLII, PAX1, DCAF15, ABL2, RPL13, HOXB8, PEX16,
ZNF814, INTS1, SCNM1, DNAJA4, POGZ, KIAA0509, OR2C1, VASP, RGS11, TMEM74B, NR0B2, EIF2S1, VPS33B, PSG11, KIR2DL4, KLHL28, ZKSCAN7, TBX2, WBP4, GPC1, ZNF74, GLMN, RAPGEF1, SIPA1L3, CIRSR,
TRPC2, IBA57, EXOC3, BCL2L10, RPLP2, SNTG2, KCNV2, GLG1, E2F4, BARX2, NKX2-1, HS6ST1, PKD1, ZNF324B, PCK2, ADAM2, NMUR1, EMSY, AGAP2, PIK3IP1, DCLRE1B, RRP12, NVL, CEBPE, IL4R,
NECTIN1, CYRIB, RAB15, DCAF4, PCDH12, ZNF354A, ACTL7B, TSKS, TDRD12, ZNF556, TTLL5, SIGLEC7, OSTM1, FSTL4, MED8, TSSK2, HOXD1, GPR50, PRM1, TGIF2, RPAIN, CHRM4, PPP1R16B, CORT, NAA60,
KIFBP, MMP14, RIC3, FBXL18, EIF3E, SSBP1, HROB, EPN2, ASCL3, BABAM2, PLXNB3, VPS11, CLEC16A, FAM215A, ALPI, ZNF428, HEXA, TRIM45, MAPK4, VPS41, N4BP1, DMPK, INO80D, RGS12, ALX4

Down-regulated or lower (300):
USP15, TRAK2, ENOX2, RCC1L, KRT37, UBE2A, LIMD1, ARFGAP2, TTC3, PIK3R1, ACTR1B, BUB1, RHBDF2, RNFT1, SCARB1, GRHPR, CBX5, DOCK2, LOC440434, MAGEC2, CKAP4, SERPINB6, SCEL, CDH18, LOXL1,
OCLM, SPTLC1, SOCS3, SELENBP1, RAB26, VAPB, CAT, FZD2, ATXN7L1, SLC35F2, SAYSD1, ASIC3, GK, MCRS1, NUDT7, PRKAR2A, COPS6, LRP10, FMNL1, WASHC3, TTPA, BLMH, TCL6, FGF16, DEXI,
INPP4B, PHKG2, CTNNA2, HGC6.3, AP5S1, ULK4, GPATCH1, TNK1, NIPSNAP1, APOBR, BCAP29, CFL1, KCNC2, ARHGEF17, IFT25, COG2, UBAP1, SECTM1, MAGEC1, UBA2, PTPRA, KLHL4, ARIH2, KRT35, TRGV5,
AGFG2, DLEU1, ARL3, PAK2, ABHD6, MED31, PNPO, PIGC, COL14A1, LOC730101, HS3ST1, N4BP2L2-IT2, N4BP2L1, TNFRSF17, PXN, TYMS, HS3ST3B1, RAB30, RERE, ZBTB5, ATOH1, AKAP6, EXO1, HCG4B, ZNF204P,
AZI2, ZBED8, AASS, TMEM50B, ENDOG, BACE1, ARFIP2, STAU2, INTS12, JMJD6, CFAP298, GCHFR, LDHB, FAM216A, TMEM109, SLAMF1, HMGN5, RPL7A, KITLG, CAPRIN1, BIRC5, TRAPPC13, GALK2, PEX3, GNA11,
KCND3, TGFBI, HOXC5, DISC1, ADGRA2, TES, VAMP4, AANAT, ENDOD1, PRKRA, PURA, MAN1A2, SYN3, HPGD, CTNNAL1, SCAMP2, CBX2, MBL1P, RNF8, UBL4A, RASL12, COMMD4, G6PC1, DIRAS3, NAB1,
CBX8, GNB1, SACM1L, ME1, TP53BP2, GLO1, PDIA3, PARP2, MRPL40, IRF4, CDC23, CCND3, SLC19A3, TBC1D16, CAMK2G, PRPH, C11orf58, LPIN1, SNX13, SORT1, POLA2, ATP12A, BLVRB, SCCPDH, APPBP2,
GTF2H5, REST, HOXA1, SYT11, CRYZ, COA3, IL1RAPL1, RPL9, CD82, KDELR2, ADAM20, CAPN1, TRD, MOCOS, TBL1XR1, CHD9, ABHD17B, NDUFS1, TSPAN4, PECR, ACOX1, LINC03124, HSD11B2, KIR3DX1, SCP2,
RRH, ZNF639, TM9SF1, WEE1, C5, SNRNP25, GRM8, LEF1, RPS15A, FECH, AARS1, EEF1E1, NDUFC2, SPCS3, ZIC4, USP18, ZBED5, SIGLEC6, AAMDC, CELSR1, PLD1, PARD6B, FTL, ACP1, STUB1,
TIMELESS, SNU13, ABCB9, ZNF835, TKT, FBXO5, PIERCE1, KDM3B, GUCA1A, NCAPG, TMPRSS11E, CNTNAP1, SIRPB1, MASP1, PRDM2, RPL27, ARF4, HIPK3, OTOR, TMCO1, NOL12, CGRRF1, RND3, CLCN1, EHBP1L1,
OTULINL, KCNJ10, TMED5, ERO1B, HIVEP3, KCNA10, TMEM41B, MAP7D1, POLR2D, CENPM, RPL37, RBM5, GGA2, ASMT, FEN1, NEMP1, PRR5, MEA1, USF2, CLEC1B, VDR, GPN3, HSPA5, THTPA, RBBP4,
RPS8, NAGA, SEC24D, FERRY3, CLSTN1, ANXA9, TFDP1, KIAA0513, SLC16A6, NDUFB11, CDK18, RDH8, PGRMC1, HIPK1, SNAP25, CENPN, KLHDC8A, ONECUT1, LILRA5, GNPDA1, TMBIM1, NAA16, CT62, FBXO9, PLAA
